# ELOA2

Organism: Homo sapiens
Source: CM4AI KOLF21J CRISPRi Gene Perturbation Atlas, Harmonizome

Up-regulated genes (253):
AAR2 ABCA6 ABCD2 ACTL8 ADAM32 ADCY4 ADGRG7 AGBL4 AGER AKAIN1 AKR7L ALB ALX3 AMOT AMOTL2 AMY2B ANKRD35 ANKRD55 ANKRD63 APBB1IP AQP4 ART4 ASCL5 ATF1 ATOH1
ATP6V0E1 AZGP1 BAG2 BARHL2 C11orf96 C7 CAPN9 CATSPER3 CCDC190 CD96 CDKN2A CEBPE CECR2 CFHR2 CFL2 CHRNB3 CIROZ CKM CLCA2 CLCNKB COL6A2 COMP CPA3 CPNE5 CRH
CRHBP CRX CTAGE9 CWF19L2 CYSLTR1 DCAF8 DERL2 DOK2 EHBP1 ELOA ESPNL ETNPPL EXOC1L F8 FAIM2 FAM186A FAM240C FANCA FANCB FCN3 FGF17 FGL2 FOXB2 FSCN2 GABRR1
GADL1 GBP4 GCM2 GFI1 GNG13 GNLY GOLGA7B GPBAR1 GPR22 GPR35 GPR83 GRIN3A GTF3C2 GTSF1 GZMM H1-6 HAMP HCLS1 HEPHL1 HES4 HGF HMX3 HTRA4 IGF1 IL5
INSC INSL6 IQCN ITGA11 ITGB7 KANSL3 KCNK7 KCNN4 KCNQ1 KIF1B KLF1 KRTAP13-4 LDB3 LDHAL6A LRCOL1 LRRC73 LY6G6C LY6S LYLDT1 MAGEB17 MAGEC3 MAGED4 MEIOSIN MIOX MISFA
MOGAT3 MOS MS4A6E MSC MSX1 MYCT1 MYOCOS NAA50 NAT16 NLRP1 NLRP3 NLRP6 NPIPA8 NR1D1 NRGN NTSR2 NUTM2G NWD2 OASL OCM OR10A2 OR2A7 OR52N2 OR9Q1 OTOF
OVOL3 OXER1 P3H1 PAX5 PDHA1 PGAM4 PIGK PIK3CG POPDC2 POTEE PPP1R3G PPP2R3C PRM1 PRMT5 PRR18 PRR4 PSMA8 PSTPIP1 PTGER4 PTPN20 PWWP3B PZP QDPR RAD21L1 RBBP8NL
RBP2 RGS11 RHCG RP1 RPUSD4 RRH SAA4 SAMD5 SBSN SCEL SDR39U1 SEC31B SERPINA10 SERPINB4 SFXN3 SGCA SGCG SHQ1 SIMC1 SLAMF1 SLC10A6 SLC16A13 SLC17A2 SLC22A16 SLC24A5
SLC25A41 SLC35D3 SLC39A4 SLC41A2 SLC5A1 SLFN12L SMIM28 SOCS1 SOX18 SOX2 SPAAR SPATA31A6 SPATA31H1 SPDYC SSC5D STAR STARD6 STC1 SWT1 SYT15 TBC1D21 TBPL2 TF TKTL1 TMEM101
TMEM217 TMEM272 TMEM276-ZFTRAF1 TMEM40 TMEM86A TMEM89 TMIE TMPRSS11F TMPRSS12 TNFRSF13B TNFSF13 TNIP3 TTBK2 TTC36 TYR TYROBP UBXN10 USP8 UTS2B WEE2 WFDC13 YKT6 ZC3H11A ZC3H11D ZNF441
ZNF560 ZNF624 ZNF646
